Organism: Homo sapiens
Source: Harmonizome dataset CMAP Signatures of Differentially Expressed Genes for Small Molecules
Set type: small molecule perturbation
Association: gene-small molecule associations by differential expression of gene following small molecule perturbation
Measurement: gene expression by microarray

Increased expression (98):
- APOC1 (apolipoprotein C1)
- MVD (mevalonate diphosphate decarboxylase)
- MSI1 (musashi RNA binding protein 1)
- PMS2P2 (PMS1 homolog 2, mismatch repair system component pseudogene 2)
- AKT2 (AKT serine/threonine kinase 2)
- SLC2A9 (solute carrier family 2 member 9)
- SNRPN (small nuclear ribonucleoprotein polypeptide N)
- FCER1A (Fc epsilon receptor Ia)
- ASPH (aspartate beta-hydroxylase)
- TRAPPC9 (trafficking protein particle complex subunit 9)
- MELTF (melanotransferrin)
- VIPR2 (vasoactive intestinal peptide receptor 2)
- TBX5 (T-box transcription factor 5)
- SLC18A2 (solute carrier family 18 member A2)
- HOMER3 (homer scaffold protein 3)
- ATPAF2 (ATP synthase mitochondrial F1 complex assembly factor 2)
- ZBTB39 (zinc finger and BTB domain containing 39)
- TRIL (TLR4 interactor with leucine rich repeats)
- NFKBIB (NFKB inhibitor beta)
- MEAK7 (MTOR associated protein MEAK7)
- DDN (dendrin)
- SYNJ2 (synaptojanin 2)
- HDAC11 (histone deacetylase 11)
- RPS4Y1 (ribosomal protein S4 Y-linked 1)
- TUBGCP3 (tubulin gamma complex component 3)
- TRIM68 (tripartite motif containing 68)
- STMN4 (stathmin 4)
- KCNA5 (potassium voltage-gated channel subfamily A member 5)
- ESR1 (estrogen receptor 1)
- PLSCR4 (phospholipid scramblase 4)
- MCC (MCC regulator of Wnt signaling pathway)
- ELOVL5 (ELOVL fatty acid elongase 5)
- MBD3 (methyl-CpG binding domain protein 3)
- IKZF1 (IKAROS family zinc finger 1)
- MAP3K2 (mitogen-activated protein kinase kinase kinase 2)
- IHH (Indian hedgehog signaling molecule)
- FSTL3 (follistatin like 3)
- TOP3A (DNA topoisomerase III alpha)
- BTN3A3 (butyrophilin subfamily 3 member A3)
- RPL23AP32 (ribosomal protein L23a pseudogene 32)
- CREBBP (CREB binding lysine acetyltransferase)
- TLN1 (talin 1)
- SLC6A13 (solute carrier family 6 member 13)
- SOD3 (superoxide dismutase 3)
- BCAT1 (branched chain amino acid transaminase 1)
- DOK4 (docking protein 4)
- SLC30A3 (solute carrier family 30 member 3)
- RBFA (ribosome binding factor A)
- FYB1 (FYN binding protein 1)
- BCKDHB (branched chain keto acid dehydrogenase E1 subunit beta)
- RCAN1 (regulator of calcineurin 1)
- EXOSC1 (exosome component 1)
- SLC2A6 (solute carrier family 2 member 6)
- ULBP1 (UL16 binding protein 1)
- SLC24A3 (solute carrier family 24 member 3)
- DGAT1 (diacylglycerol O-acyltransferase 1)
- OVGP1 (oviductal glycoprotein 1)
- CAMK2G (calcium/calmodulin dependent protein kinase II gamma)
- CALCOCO1 (calcium binding and coiled-coil domain 1)
- BMP5 (bone morphogenetic protein 5)
- DENND1C (DENN domain containing 1C)
- PHOX2A (paired like homeobox 2A)
- RBM12B (RNA binding motif protein 12B)
- CALD1 (caldesmon 1)
- WDR91 (WD repeat domain 91)
- MYO7A (myosin VIIA)
- AK2 (adenylate kinase 2)
- FRMD1 (FERM domain containing 1)
- PIDD1 (p53-induced death domain protein 1)
- DNAJB12 (DnaJ heat shock protein family (Hsp40) member B12)
- TEK (TEK receptor tyrosine kinase)
- NCKIPSD (NCK interacting protein with SH3 domain)
- GPER1 (G protein-coupled estrogen receptor 1)
- ARTN (artemin)
- ADAM22 (ADAM metallopeptidase domain 22)
- SIRT4 (sirtuin 4)
- PRKG2 (protein kinase cGMP-dependent 2)
- CCDC93 (CCC complex scaffolding subunit CCDC93)
- RNF43 (ring finger protein 43)
- GLUL (glutamate-ammonia ligase)
- AOC3 (amine oxidase copper containing 3)
- CFAP69 (cilia and flagella associated protein 69)
- GCNT2 (glucosaminyl (N-acetyl) transferase 2 (I blood group))
- PTPRA (protein tyrosine phosphatase receptor type A)
- RPL7 (ribosomal protein L7)
- TMEM212 (transmembrane protein 212)
- HEYL (hes related family bHLH transcription factor with YRPW motif like)
- KCTD17 (potassium channel tetramerization domain containing 17)
- PLCE1 (phospholipase C epsilon 1)
- CEP164 (centrosomal protein 164)
- OMD (osteomodulin)
- OSMR (oncostatin M receptor)
- LAT2 (linker for activation of T cells family member 2)
- PLAC4 (placenta associated 4)
- LDB3 (LIM domain binding 3)
- SULT4A1 (sulfotransferase family 4A member 1)
- ADAM15 (ADAM metallopeptidase domain 15)
- MBD1 (methyl-CpG binding domain protein 1)

Decreased expression (98):
- ACTG2 (actin gamma 2, smooth muscle)
- ACTL8 (actin like 8)
- ANP32A-IT1 (ANP32A intronic transcript 1)
- ARHGAP4 (Rho GTPase activating protein 4)
- ASB7 (ankyrin repeat and SOCS box containing 7)
- ASPSCR1 (ASPSCR1 tether for SLC2A4, UBX domain containing)
- ATAD5 (ATPase family AAA domain containing 5)
- AUTS2 (activator of transcription and developmental regulator AUTS2)
- BCORL1 (BCL6 corepressor like 1)
- BIRC7 (baculoviral IAP repeat containing 7)
- C1orf54 (chromosome 1 open reading frame 54)
- CACNG1 (calcium voltage-gated channel auxiliary subunit gamma 1)
- CCT6B (chaperonin containing TCP1 subunit 6B)
- CDK20 (cyclin dependent kinase 20)
- CHRNB2 (cholinergic receptor nicotinic beta 2 subunit)
- CLCF1 (cardiotrophin like cytokine factor 1)
- CORT (cortistatin)
- CRLF1 (cytokine receptor like factor 1)
- CWC25 (CWC25 spliceosome associated protein)
- CYP4F11 (cytochrome P450 family 4 subfamily F member 11)
- DCAF17 (DDB1 and CUL4 associated factor 17)
- DGKE (diacylglycerol kinase epsilon)
- DHRS7B (dehydrogenase/reductase 7B)
- DOCK1 (dedicator of cytokinesis 1)
- ENTPD7 (ectonucleoside triphosphate diphosphohydrolase 7)
- ERCC6L (ERCC excision repair 6 like DNA helicase)
- ERN2 (endoplasmic reticulum to nucleus signaling 2)
- FAM120C (family with sequence similarity 120 member C)
- FAM169A (family with sequence similarity 169 member A)
- FAM86C1P (family with sequence similarity 86 member C1, pseudogene)
- FBXL6 (F-box and leucine rich repeat protein 6)
- FGF23 (fibroblast growth factor 23)
- FSCN1 (fascin actin-bundling protein 1)
- GFPT2 (glutamine--fructose-6-phosphate transaminase 2)
- GPR87 (G protein-coupled receptor 87)
- GTF2A1 (general transcription factor IIA subunit 1)
- GUSBP3 (GUSB pseudogene 3)
- HCFC1 (host cell factor C1)
- HIRA (histone cell cycle regulator)
- HIVEP3 (HIVEP zinc finger 3)
- HLA-DRB1 (major histocompatibility complex, class II, DR beta 1)
- HMOX1 (heme oxygenase 1)
- HOXA4 (homeobox A4)
- HSPB6 (heat shock protein family B (small) member 6)
- IGSF1 (immunoglobulin superfamily member 1)
- IL17RA (interleukin 17 receptor A)
- IMPG2 (interphotoreceptor matrix proteoglycan 2)
- INPP5J (inositol polyphosphate-5-phosphatase J)
- JMJD4 (jumonji domain containing 4)
- KHDRBS2 (KH RNA binding domain containing, signal transduction associated 2)
- KRT20 (keratin 20)
- KRT8P12 (keratin 8 pseudogene 12)
- LAMP3 (lysosome associated membrane protein 3)
- LLPH (LLP homolog, long-term synaptic facilitation factor)
- LOC729164
- LRRC8E (leucine rich repeat containing 8 VRAC subunit E)
- LY86 (lymphocyte antigen 86)
- MACF1 (microtubule actin crosslinking factor 1)
- MT1H (metallothionein 1H)
- MTA2 (metastasis associated 1 family member 2)
- MTERF4 (mitochondrial transcription termination factor 4)
- MTNAP1 (mitochondrial nucleoid associated protein 1)
- MTSS2 (MTSS I-BAR domain containing 2)
- MYL5 (myosin light chain 5)
- MYO1F (myosin IF)
- NECAP2 (NECAP endocytosis associated 2)
- NHEJ1 (non-homologous end joining factor 1)
- NIPAL2 (NIPA like domain containing 2)
- NPTX1 (neuronal pentraxin 1)
- NSD1 (nuclear receptor binding SET domain protein 1)
- NUDT18 (nudix hydrolase 18)
- OR12D2 (olfactory receptor family 12 subfamily D member 2)
- PDE8B (phosphodiesterase 8B)
- PLAT (plasminogen activator, tissue type)
- POLR2J2 (RNA polymerase II subunit J2)
- PRICKLE3 (prickle planar cell polarity protein 3)
- QTRT1 (queuine tRNA-ribosyltransferase catalytic subunit 1)
- RAB11FIP5 (RAB11 family interacting protein 5)
- RAB36 (RAB36, member RAS oncogene family)
- RHBG (Rh family B glycoprotein)
- RIBC2 (RIB43A domain with coiled-coils 2)
- RNF19A (ring finger protein 19A, RBR E3 ubiquitin protein ligase)
- SLC22A4 (solute carrier family 22 member 4)
- SLC38A12 (solute carrier family 38 member 12)
- SRD5A3 (steroid 5 alpha-reductase 3)
- TET3 (tet methylcytosine dioxygenase 3)
- TM6SF1 (transmembrane 6 superfamily member 1)
- TMEM53 (transmembrane protein 53)
- TRDMT1 (tRNA aspartic acid methyltransferase 1)
- TRIM25 (tripartite motif containing 25)
- TRMT9B (tRNA methyltransferase 9B (putative))
- UPK3B (uroplakin 3B)
- VPS9D1 (VPS9 domain containing 1)
- WDR4 (WDR4 tRNA N7-guanosine methyltransferase non-catalytic subunit)
- ZBTB22 (zinc finger and BTB domain containing 22)
- ZNF365 (zinc finger protein 365)
- ZNF408 (zinc finger protein 408)
- ZNF750 (zinc finger protein 750)

Gene set: pirlindole-6519
